Set: CRCGN015_HEPG2_48H:O21
Species: Homo sapiens
Database: Harmonizome dataset Carcinogenome Chemical Perturbation Carcinogenicity Signatures
Description: sulfallate 11.19 um perturbation at 48 h in HEPG2 (Carcinogenome)
Set type: small molecule perturbation
Association: gene-small molecule perturbation associations by differential expression of gene following small molecule perturbation
Measurement: gene expression by L1000 assay

Increased expression (3):
- ANO10 (anoctamin 10)
- SCRN1 (secernin 1)
- EPN2 (epsin 2)

Decreased expression (2):
- ADI1 (acireductone dioxygenase 1)
- PRPF4 (pre-mRNA splicing tri-snRNP complex factor PRPF4)
